Organism: Homo sapiens
Source: Harmonizome dataset LINCS L1000 CMAP Signatures of Differentially Expressed Genes for Small Molecules
Set type: small molecule perturbation
Association: gene-small molecule associations by differential expression of gene following small molecule perturbation
Measurement: gene expression by L1000 assay

Increased expression (44):
- UGDH (UDP-glucose 6-dehydrogenase)
- SCD (stearoyl-CoA desaturase)
- ATF3 (activating transcription factor 3)
- H2BC12 (H2B clustered histone 12)
- TXNRD1 (thioredoxin reductase 1)
- PAPSS2 (3'-phosphoadenosine 5'-phosphosulfate synthase 2)
- HSPA6 (heat shock protein family A (Hsp70) member 6)
- KIF14 (kinesin family member 14)
- IGF2BP3 (insulin like growth factor 2 mRNA binding protein 3)
- CEMIP (cell migration inducing hyaluronidase 1)
- S100P (S100 calcium binding protein P)
- COCH (cochlin)
- MAPKAPK5 (MAPK activated protein kinase 5)
- CHI3L1 (chitinase 3 like 1)
- HSPH1 (heat shock protein family H (Hsp110) member 1)
- SLC7A11 (solute carrier family 7 member 11)
- HPCAL1 (hippocalcin like 1)
- SDC1 (syndecan 1)
- DNAJB1 (DnaJ heat shock protein family (Hsp40) member B1)
- BLVRB (biliverdin reductase B)
- PTPRN2 (protein tyrosine phosphatase receptor type N2)
- HNMT (histamine N-methyltransferase)
- IL17RB (interleukin 17 receptor B)
- HIRA (histone cell cycle regulator)
- 1060P11.3
- AKR1C3 (aldo-keto reductase family 1 member C3)
- FN1 (fibronectin 1)
- CHIC2 (cysteine rich hydrophobic domain 2)
- RHOB (ras homolog family member B)
- AKR1C1 (aldo-keto reductase family 1 member C1)
- PECR (peroxisomal trans-2-enoyl-CoA reductase)
- HSPA1A (heat shock protein family A (Hsp70) member 1A)
- H2BC12L (H2B clustered histone 12 like)
- LITAF (lipopolysaccharide induced TNF factor)
- AKR1C2 (aldo-keto reductase family 1 member C2)
- PDLIM5 (PDZ and LIM domain 5)
- AKR1B10 (aldo-keto reductase family 1 member B10)
- CA2 (carbonic anhydrase 2)
- GCLM (glutamate-cysteine ligase modifier subunit)
- SGPP1 (sphingosine-1-phosphate phosphatase 1)
- MSRB1 (methionine sulfoxide reductase B1)
- HERPUD1 (homocysteine inducible ER protein with ubiquitin like domain 1)
- HMOX1 (heme oxygenase 1)
- TFPI (tissue factor pathway inhibitor)

Decreased expression (42):
ALCAM, AMIGO2, AREG, BHLHE41, CCND1, CD24, DDIT4, DEPTOR, DLK1, EREG, GATA3, GUCY1A1, HLA-DPA1, HOPX, HOXB2, HPGD, LPL, LRBA, LTF, LUM, MBNL1, MYOF, NPR3, PFKFB3, PFKP,
PLCB4, PRAME, RBFOX2, RCAN2, RGS1, SEMA3C, SERPINB9, SLC26A2, SYNCRIP, TFAP2B, TNS3, TOB1, TPD52L1, TTC3, TXNIP, ZBTB38, ZFPM2

Set: BRD-K36737713_AG 957_A375_6.0_h_10.0_um
